Organism: Mus musculus
Source: Enrichr library HDSigDB Mouse 2021
Set type: gene signatures collected for Huntington's disease research
Resource: https://www.hdinhd.org/

Genes (102):
- Abcf2 (ATP-binding cassette, sub-family F member 2)
- Adhfe1 (alcohol dehydrogenase, iron containing, 1)
- Amfr (autocrine motility factor receptor)
- Amhr2 (anti-Mullerian hormone type 2 receptor)
- Ampd3 (adenosine monophosphate deaminase 3)
- Arhgap18 (Rho GTPase activating protein 18)
- Arl6 (ADP-ribosylation factor-like 6)
- Armc8 (armadillo repeat containing 8)
- Asmt (acetylserotonin O-methyltransferase)
- Atp6v1g2 (ATPase, H+ transporting, lysosomal V1 subunit G2)
- Bad (BCL2-associated agonist of cell death)
- Bcat2 (branched chain aminotransferase 2, mitochondrial)
- Calm1 (calmodulin 1)
- Cbx6 (chromobox 6)
- Cdc14a (CDC14 cell division cycle 14A)
- Cerk (ceramide kinase)
- Cfap126 (cilia and flagella associated protein 126)
- Chchd5 (coiled-coil-helix-coiled-coil-helix domain containing 5)
- Cript (cysteine-rich PDZ-binding protein)
- Dbndd2 (dysbindin domain containing 2)
- Dnpep (aspartyl aminopeptidase)
- Dpp9 (dipeptidylpeptidase 9)
- Drc2 (dynein regulatory complex subunit 2)
- Dtx3 (deltex 3, E3 ubiquitin ligase)
- Epb41l4a (erythrocyte membrane protein band 4.1 like 4a)
- Ercc1 (excision repair cross-complementing rodent repair deficiency, complementation group 1)
- Fbxo33 (F-box protein 33)
- Fkbp8 (FK506 binding protein 8)
- Frmd8 (FERM domain containing 8)
- Furin (furin, paired basic amino acid cleaving enzyme)
- Gls (glutaminase)
- Gnl2 (guanine nucleotide binding protein nucleolar 2)
- Gpr135 (G protein-coupled receptor 135)
- Gpr62 (G protein-coupled receptor 62)
- Hadha (hydroxyacyl-CoA dehydrogenase trifunctional multienzyme complex subunit alpha)
- Helb (helicase (DNA) B)
- Herpud1 (homocysteine-inducible, endoplasmic reticulum stress-inducible, ubiquitin-like domain member 1)
- Hunk (hormonally upregulated Neu-associated kinase)
- Ier5l (immediate early response 5-like)
- Jak2 (Janus kinase 2)
- Kdm8 (lysine (K)-specific demethylase 8)
- Krt1 (keratin 1)
- Krt2 (keratin 2)
- Lgals1 (lectin, galactose binding, soluble 1)
- Lhfpl5 (lipoma HMGIC fusion partner-like 5)
- Loxl3 (lysyl oxidase-like 3)
- Ltbp3 (latent transforming growth factor beta binding protein 3)
- Lypla2 (lysophospholipase 2)
- Mad2l1bp (MAD2L1 binding protein)
- Mapk13 (mitogen-activated protein kinase 13)
- Mdc1 (mediator of DNA damage checkpoint 1)
- Mrps15 (mitochondrial ribosomal protein S15)
- Naa20 (N(alpha)-acetyltransferase 20, NatB catalytic subunit)
- Nim1k (NIM1 serine/threonine protein kinase)
- Nme6 (NME/NM23 nucleoside diphosphate kinase 6)
- Nr2c1 (nuclear receptor subfamily 2, group C, member 1)
- Ocm (oncomodulin)
- Osbpl8 (oxysterol binding protein-like 8)
- Panx2 (pannexin 2)
- Pex16 (peroxisomal biogenesis factor 16)
- Phyhd1 (phytanoyl-CoA dioxygenase domain containing 1)
- Pigl (phosphatidylinositol glycan anchor biosynthesis, class L)
- Pih1d1 (PIH1 domain containing 1)
- Pirt (phosphoinositide-interacting regulator of transient receptor potential channels)
- Pla2g15 (phospholipase A2, group XV)
- Plcd1 (phospholipase C, delta 1)
- Plekhh1 (pleckstrin homology, MyTH4 and FERM domain containing H1)
- Plxnb1 (plexin B1)
- Ppt2 (palmitoyl-protein thioesterase 2)
- Praf2 (PRA1 domain family 2)
- Prkar2a (protein kinase, cAMP dependent regulatory, type II alpha)
- Psen1 (presenilin 1)
- Psmb8 (proteasome (prosome, macropain) subunit, beta type 8 (large multifunctional peptidase 7))
- Rcbtb2 (regulator of chromosome condensation (RCC1) and BTB (POZ) domain containing protein 2)
- Rflnb (refilin B)
- Rps16 (ribosomal protein S16)
- S100a13 (S100 calcium binding protein A13)
- S100a3 (S100 calcium binding protein A3)
- S1pr5 (sphingosine-1-phosphate receptor 5)
- Sec24d (SEC24 homolog D, COPII coat complex component)
- Sgsm3 (small G protein signaling modulator 3)
- Slc25a20 (solute carrier family 25 (mitochondrial carnitine/acylcarnitine translocase), member 20)
- Slc39a6 (solute carrier family 39 (metal ion transporter), member 6)
- Slc5a5 (solute carrier family 5 (sodium iodide symporter), member 5)
- Slc66a2 (solute carrier family 66 member 2)
- Smad4 (SMAD family member 4)
- Smpd3 (sphingomyelin phosphodiesterase 3, neutral)
- Snx18 (sorting nexin 18)
- Specc1l (sperm antigen with calponin homology and coiled-coil domains 1-like)
- Srgap1 (SLIT-ROBO Rho GTPase activating protein 1)
- Suox (sulfite oxidase)
- Tdrd5 (tudor domain containing 5)
- Tekt2 (tektin 2)
- Tmem62 (transmembrane protein 62)
- Trpv2 (transient receptor potential cation channel, subfamily V, member 2)
- Ttc9 (tetratricopeptide repeat domain 9)
- Ttf2 (transcription termination factor, RNA polymerase II)
- Umodl1 (uromodulin-like 1)
- Unc80 (unc-80, NALCN activator)
- Utp18 (UTP18 small subunit processome component)
- Wdr27 (WD repeat domain 27)
- Zmynd8 (zinc finger, MYND-type containing 8)

Gene set: Genes Down-Regulated In HttQ74 Changed Genes After 1 D Of Induction In PC12 Cells GSE10581
Study: GSE10581
